Freshly Isolated Germinal Center GSE128710 2
Mus musculus, Enrichr library RNAseq Automatic GEO Signatures Mouse

Study: GSE128710
Set type: genes differentially expressed between conditions of a GEO RNA-seq study

Up-regulated or higher (250):
Ada Adk Aicda Amz2 Anp32b Anxa2 Apobec1 Arpc5l Asf1a Asf1b Asns Atp11a Rad54l Aurkb Bak1 Basp1 Bcat1 Birc5 Brca1 Bub1b Bzw2 C2cd2l Cbx3 Ccna2 Ccnb2
Ccnd3 Ccp110 Cdc20 Cdc45 Cdc7 Cdca3 Cdca5 Cdca7 Cdca7l Cdca8 Cdk2 Cenph Cenpn Cenps Cep55 Chaf1a Chaf1b Chek1 Chtf18 Cisd1 Cks1b Clec12a Clspn Cnot9 Cnst
Csrp2 Cyp51 Dbf4 Dbi Dck Dhfr Diaph3 Dlgap5 Dna2 Dnajc9 Dnmt1 Dstn Dut E2f1 E2f2 E2f8 Eaf2 Endou Enpp1 Epn2 Ezh2 Fads1 Fanci Fdps Foxm1
Gapdh Gcsam Gins1 Glrx3 Gm10182 Gm13237 Gmnn Gng12 H1f0 H1f10 H2ax H2az1 Haus1 Havcr1 Helq Hmces Hmgb2 Hmgb3 Hmgn3 Hpf1 Hpse Dap Ift22 Ighg1 Igkc
Igkv16-104 Igkv5-43 Igkv5-45 Incenp Itpa Jchain Kcnn4 Kif11 Kif20a Kif23 Kif4 Klhl6 Knstrn Krt222 Larp7 Lck Lcp2 Lig1 Lipc Lmnb1 Lmo4 Lpin2 Lrrc49 Lsm2 Mad2l1
Maged1 Map3k15 Map3k20 Mcm10 Mcm2 Mcm3 Mcm4 Mcm5 Mcm6 Mcm7 Mef2b Mki67 Mms22l Mns1 Mrpl18 Mrpl49 Mtf2 Mthfd2 Mtmr14 Mybl2 Naa40 Nasp Ncapd2 Ncaph Ndc1
Neil1 Nek2 Nmral1 Nsd2 Nt5e Nuggc Nup62 Nusap1 Optn Oxct1 Pafah1b3 Paics Parp8 Pask Pclaf Pcna Pdk3 Phf19 Plxnb2 Pnn Poc1a Pola1 Pola2 Pole Polr2g
Ppil1 Ppp4r2 Prim1 Prim2 Psat1 Psip1 Ptgr1 Pttg1 Racgap1 Rad51ap1 Rad54b Rassf6 Rbbp8 Rcc1 Rfc3 Rfc4 Rfc5 Rfwd3 Rgs13 Rmi2 Rnaseh2b Rnf121 Rpa1 Rpap3 Rrm1
Rrm2 S1pr2 Sae1 Scimp Selenoh Sfxn1 Sh3bgrl2 Ska1 Slbp Smagp Smc2 Smco4 Snrpa1 Spag5 Spc24 Ssbp3 Stau2 Stmn1 Suv39h1 Sypl1 Tacc3 Tcf19 Tfdp1 Ticrr Timd2
Timeless Tipin Tk1 Tmem14c Tmem201 Tmpo Top2a Tpi1 Tpx2 Trim37 Tuba1b Tubb5 Tubg1 Txn1 Tyms Uchl3 Uhrf1 Ulbp1 Ung Vdac3 Xrcc1 Rad51 Xtbd1 Zdhhc2 Zfp207

Down-regulated or lower (250):
Tcp11l2, Lpcat1, Rasgef1b, Il27ra, Gdf11, Prkce, Arrb1, Cacna1e, Ski, Foxo3, Cd38, Irak2, Trim65, Gimap4, Cfp, Gimap5, Cpne4, Gvin2, Mideas, Hck, Cyp4f18, Limk1, Itga4, Itm2b, Scd1,
Nfkb2, Ttc28, Slc2a3, Kdm5b, Fry, Nedd9, H2-K1, Fcrla, Rnf167, Rabac1, Arap2, Tle3, Lgals9, Pml, Gm2a, Dhtkd1, Zfp318, Pltp, Man1a, Crebl2, Zcchc24, Tob2, Dennd5a, Atxn1, Cyb561a3,
Capn5, Cmah, Ier5l, Klf4, Rnf144a, Lrba, Nlrc3, P2rx4, Sell, Grk3, Dclk2, Ubl3, Fam168a, Nucb2, Ldlrap1, Ctss, Plaur, Ifnar1, Pde8a, Gm8815, Serpinb1a, Arhgef3, Tbc1d9, Ids, Osbpl5,
Spns2, Fcgrt, Adrb2, Cdyl2, Klf7, Tmcc3, Galnt10, Ctps2, Il6st, Map3k1, Dgka, St3gal1, Lamp3, Rogdi, Setd1b, Hes1, Cemip2, Hsd17b11, Iglv3, Cnn3, Kat6b, Glipr2, Kdm5d, Fgd2, Ifi203,
Stat4, Mylip, Mgat4a, Notch2, Eps8, Ccr6, Edaradd, Klf3, Gvin4, Ccnd2, Smarca2, Carmil1, Ptpn14, Pim3, Ceacam1, Abca2, Chst10, Itgb7, Ahdc1, Exoc6b, Sdhaf1, Tdrd7, Ackr3, H2-D1, Ehd1,
Pdia4, Gpr132, Pde2a, Irf2bpl, H2-Q6, Plcb2, Cd2, Il10ra, Adgre5, Fam169b, Cplx2, Snn, Anxa6, Iglc2, Mast4, Lmo2, Aff3, H2-Q2, Treml2, Socs5, Nnt, Esyt1, St14, Rnf130, Dop1b,
Abcg1, Rassf5, Rilpl2, Hepacam2, Spata13, Rsu1, Zfp831, Rin3, H2-Q7, L3mbtl3, Ppm1l, Zmynd11, Satb1, Ptpn22, Birc3, Aff1, H2-T27, Arhgef18, Themis2, Il9r, Bambi, Afap1, Bcl2, Ripor2, Hcst,
Grap2, Utrn, Ier2, Rigi, Il2rg, Gprasp1, Shisa5, Ahnak, Adam19, B4galt5, Lgals8, Ly6d, Chd2, Macir, Slc37a2, Socs3, Tnfrsf1b, Serpina3g, Junb, Kdm7a, Nr4a1, B2m, Sbk1, Smad3, Kdm6b,
Gimap6, Serpini1, Scml4, Cobll1, Pglyrp2, Atp1b1, Tpst2, Crem, Kbtbd11, Capg, Myl12b, Gucd1, Rflnb, Klf13, Pik3r4, Ssh2, Zbtb18, Kctd12, Itih5, Ighd, Cd55, Lynx1, Tmod3, Tk2, Plbd1,
Gm14584, Fam43a, Evi2b, Litaf, Stac2, Nrp2, Ppp1r9b, Inpp5a, Maml2, Csnk1g3, S100a11, Il10rb, Plpp3, Dpp4, I830077J02Rik, Ighv2-2, Hhex, Runx3, Otud7b, 4930523C07Rik, Marcks, Pecam1, Irak3, Agpat2, Ms4a4c
